Set: NR1H4 knockdown 96h PC3
Species: Homo sapiens
Database: Enrichr library L1000 Kinase and GPCR Perturbations
Set type: genes differentially expressed after knockdown, knockout, mutation or overexpression of the named gene
Resource: https://clue.io/

Up-regulated or higher (300):
PBXIP1, GUCA2B, H3C8, PDE6A, SLC75A1, IRF5, PRDM10, PHGDH, KIR2DL1, BTRC, ZNF839, ZBTB44, LARP7, SLC7A8, ANXA13, KLHL4, SLC9A3, CENPO, WNT1, B3GALT1, ZNF589, GDF11, STK25, FSHR, ADRB2,
ZNF611, AIRE, DOT1L, NAG18, AKAP5, C1orf159, SCN11A, CH25H, OR11A1, GPALPP1, TTLL12, ENTPD2, ZNF264, FLJ11292, SUGP1, XRCC1, ZIC4, FBP1, CHTOP, ZNF212, FOXF2, MYOZ3, AMN, TRIM46, NEFL,
TEX15, MMP19, SERBP1, PLN, ZSCAN5A, ZNF771, NR0B2, TRAF6, CHRNB4, ACSBG1, MARF1, ERICH1, NENF, BCL2A1, FASLG, MRPL41, ABL1, GNAT3, GPR63, DAB1, OR2J2, KIF16B, LOC79999, HCFC1, GRIK1,
LINC01587, PCDHA6, KDM6B, TONSL, CCN4, PHF14, CDH9, PDHA1, IMPG2, HTR7P1, ARPIN, ALAS1, PRDM12, RAP1GAP, MTRF1L, TMEM144, AQP7, ATP2B3, STAB2, BRF1, DLGAP2, GPR135, AP5S1, APP, TAS2R4,
ELL, DCAKD, TMPRSS5, CABP1, GDPD2, FLJ20712, NR5A1, CS, OR3A3, DIP2A, RPS2P45, MYO1A, BMP4, HCRTR2, DAGLA, HRK, TEP1, ZC3H7B, SMG7-AS1, PCDHGA1, RBMXL2, PGK2, SPP1, B9D1, ADAM3A,
CEP135, PGLYRP1, DNAI1, OR2W1, BRSK2, GABRA5, GRINA, NCDN, SPATA6, LPAL2, CALCOCO1, OR2H2, P2RY4, BET1L, HCN2, RBM26, PATJ, TRANK1, FKBP6, EPHA3, PDE1B, COMMD8, ATG5, DRICH1, BMI1,
EXO5, WNT16, HYAL3, HTN1, PSORS1C1, PIK3CA, H4C13, FGFR2, GSTT4, BLNK, TCF3, NEIL1, PCK2, KCNJ5, BFSP1, GLRA1, IMP4, IQCK, PLSCR2, DOC2B, DELEC1, OR2C1, NDUFAF5, MST1, CPLANE2,
SWAP70, MYCNOS, BAIAP3, PKD1, FBXW12, VPS13A, AVPR1A, CBLB, TCP10L3, NCS1, RPIA, IL15RA, SUZ12P1, LINC00652, OR2J3, RPL23AP53, MADCAM1, SLC1A2, BTG2, H3C12, DOP1B, ESS2, KCNQ4, RPUSD2, HSF1,
SPAM1, TRIM2, FUT7, LUZP1, SLC7A10, PHF8, SMARCA4, CDCA4, TACR1, MAP2K5, GPR137, RUNX2, PPP4R4, CALY, ZNF446, KIF17, PTPRU, TMEM158, ZNF665, ACTA2, OR10H2, HPCAL4, DYRK1B, DOK3, GRM7,
GON4L, CHD5, ZNF471, IGFBP5, PAK1, APEX1, TLL2, FLJ42627, ANP32A-IT1, KCNJ4, FBXW10B, SAYSD1, GCKR, VAMP1, KLHL1, KCNAB3, OR7C1, SMIM2, PDCD4, H2BC14, CABP2, UBE2J1, CASP2, ALDOAP2, DNAJB2,
GSTA3, TESK1, CEACAM21, PRG3, CCAR2, ZNF44, ATP2C2, MPL, ADGRG3, SEMA6B, NAT8B, ADRA1B, AMH, PSD3, DPEP1, H2AC14, MAPK11, WDR25, SCAMP5, TSC2, DCLK2, FBXO46, RALGPS1, PIK3C3, RNF40,
VDR, ENTREP2, ZBTB20, CTBP2, TLE1, WDR5B, RFPL3, CDK17, ASH1L, TTC22, DIAPH2-AS1, TSPAN2, KCNQ3, IFT140, IZUMO4, DNALI1, NOP14, KLHL18, AZIN1, SLC24A1, INHBC, MBTD1, CNOT8, CZIB, APOC2

Down-regulated or lower (300):
C6orf47, ZBTB24, PAICS, NISCH, RFX2, FLRT1, PFKFB4, SPAST, CEP85, DLL3, H1-10, STAMBPL1, CALCOCO2, FHL5, ADCK2, LRP10, HPSE, HNRNPA3P1, RRP1B, SEC61A1, MYDGF, NSL1, PCYT1A, EMP3, FHL3,
LOC284244, TYW1, ETV7, TNP1, RIC8B, SIN3B, PPP2R2D, ZNF234, MAPK1IP1L, MAGEB3, KIF25, CD300C, TRIM48, CYLC1, FNBP4, ANKRD7, LINC00474, GPATCH1, PGRMC1, RPA3, UPF2, B4GALT4, ARFRP1, HS3ST3B1, NR0B1,
DOCK10, NOS1, NEMP1, TEDC2, RPA2, RNF126P1, ABCE1, ENOPH1, CCDC7, LARP6, TIMM8A, SLC9D1, WWC2, SMYD5, NUP85, MKRN3, ZNF816, SLC7A6, GPATCH4, CST8, SRSF2, KSR1, PRKCQ, TEDAR, FAM66D,
KDM4D, TUBD1, KPNB1, ASXL1, CENPQ, LZTS1, RUSC1, GPR50, DNAJB12, PRAME, SIGMAR1, DNAJC11, INHBE, TRPM1, AGFG2, HOXD13, KAT6A, OCRL, HSPA8, TMEM80, RMC1, HACD3, MCAM, GGA2, INSL6,
SNCB, GRIP2, RCAN3, NIN, PRPS1L1, PPP2R5B, ADAM22, ARSA, LMTK2, TIMM9, OPA1, MAGEA10, AGER, ANKRD28, MFAP3, TAS2R7, TRAV8-3, DNTTIP2, GPR45, POLR2K, ARHGAP28, RTN4, ATRNL1, REXO4, SYNJ1,
ALCAM, ASCC3, HSDL2, SH2B1, IL2, GMNN, EGR1, PBRM1, ALG8, PPIAL4A, TNR, NOP16, BTBD3, FRMD8, ART4, BRD8, DYNLRB1, KHDC4, MAK16, SNX6, SLC41A3, RPLP0, ADAMTS1, CDC14B, SH3GL3,
DNM2, ADAM30, TIMELESS, CYTH3, NELFA, XPA, RAPGEF1, RHO, GFRA3, PROS1, ATF7IP2, OTOF, CYB561, TTC27, RSAD1, KIR3DX1, KDM3A, ST8SIA2, TTC13, TP53BP2, NECAB3, KAT8, GPX3, SMURF1, ATAT1,
SCGB1D1, SSTR1, DONSON, NFIB, PTPN1, EIF1, PLOD1, CNGB3, CALU, PRR16, NAA80, RASSF1, ATP2C1, PRDM16, MYD88, TFAP4, SLC39A9, PSG11, PPP2R3C, CAPN15, RBM14, SOCS6, MTMR1, TEAD4, ARTN,
MCPH1, BRMS1, RSU1, ARMCX4, PRORP, PIP4K2B, TATDN2, LTN1, RAB11A, KNL1, TMEM50A, PLEKHH3, ADPRH, PIGO, CD40LG, SLC25A17, GJB3, RAB9BP1, PVR, ANXA2P1, CCDC9, SLC35A1, SLCO1B3, METTL2B, MMUT,
KIDINS220, KDSR, DDX23, CCP110, SUV39H1, SMG6, ELAVL2, CLEC1A, SLC33A1, NRF1, USP10, GRM1, DRC11, MTNR1B, PTCD1, SSB, XYLT2, PSORS1C2, POLR1G, YBX2, VEGFD, MCM3, IL3, SACM1L, FANCC,
FKRP, ZMYND11, SPR, TTTY2, TRA2B, PLA2G3, CD96, ZCWPW1, ERGIC3, IL36A, TRIP6, SCN7A, PIN1P1, AGPAT1, SUV39H2, LYN, AZGP1P1, GRK4, CNOT9, SLC1A3, FTL, PIAS1, SCARA3, PWP1, ARIH2,
NPR2, ARL4D, ZFYVE16, RNF8, KYAT1, NAGPA, LBR, HNRNPH3, RNF10, TYRO3, DBR1, SLC35F2, TRRAP, NDST1, ZNF197, PICK1, PLA2G15, BORCS8, SH3GL1, CREB1, CAMKK2, STAG3L4, FOLH1B, MFN1, DCAF17
